Set: Pde6b RD1 mutation mouse GSE41821 sample 2677
Species: Mus musculus
Database: Enrichr library Gene Perturbations from GEO
Study: GSE41821
Set type: genes differentially expressed after knockdown, knockout, mutation or overexpression of the named gene
Resource: http://www.ncbi.nlm.nih.gov/geo/

Up-regulated or higher (219):
1810009J06Rik, 2610524H06Rik, 2700099C18Rik, 4930571B16Rik, 4931432E15Rik, 5430421N21RIK, Grp, 5730408K05Rik, A130006I12Rik, Acot2, AF067061, Aicda, Aim2, Akap9, Akr1c12, Akr1c18, Allc, Alyref, Ascl1, Asf1b, B130024G19Rik, B3gnt9, Baalc, BC147527, Birc5,
C76533, C76554, C77405, Ccdc175, Ccdc25, Ccnb1, Ccnb2, Cd302, Cdc6, Cdca7l, Cdk1, Chchd2l2, Ckap2, Cks2, Cldn14, Cntrob, Col16a1, Comp, Coq5, Crip1, Crlf1, Cryaa, Cryba1, Cryba2, Cryba4,
Crybb1, Crybb3, Cryga, Crygb, Crygs, Csrp2, Ctla2b, Cyp2a5, Cyp2c68, Cyp2c70, Cyp3a13, D17892, D530037H12Rik, Defa24, Defa3, Defa4, Defb11, Dhfr, Dleu2, Dll3, Dnph1, Dok2, Dpep3, Dppa5a, Dtl,
Dyrk1b, Ear1, Efcab7, Egr1, Epb41l5, Epha8, Erbb4, Fabp7, Fbp1, Fos, Fosb, Foxc1, Foxn4, Gabra2, Gins1, Gm16374, Gm19531, Gm2769, Gm4076, Gm6211, Gm8203, Gm9706, Gmnn, Gopc, Gsta1,
Gsta3, H2-D4, H2-Q10, H2-T13, H2ac23, H3c11, Havcr1, Hbb-b1, Hormad1, Hps1, Igf1os, Igf2bp2, Igfbp2, Igfbp3, Insm2, Irgm1, Irgm2, Irs2, Iscu, Kcnj14, Kif18a, Kif20a, Kifc5b, Klra19, Krt18,
Krt84, Lce1a1, Lcn8, LOC100504128, LOC100504949, Loxl1, Lrrc2, Mcub, Mdk, Mfap4, Mip, Mki67, Ms4a3, Mycbpap, Mycl, Myh6, Myo7b, Ncapd2, Ncapg, Nde1, Nipal2, Nkg7, Nme4, Npm3-ps1, Nr4a1,
Nuf2, Nup37, Nupr1, Oaf, Optc, Or8b12i, Parp3, Pbk, Pcdhb11, Peg12, Phxr4, Pilra, Pkib, Plac9, Pole2, Ppard, Ppp1r17, Prc1, Psapl1, Psma7, Ptprs, Pygl, Rag2, Rcc1, Rhox2a,
Ripply3, Rita1, Rpa3, Rpap2, Rpia, Rpl31-ps12, Rps23, Rps27l, Rrm2, Ruvbl1, S100a5, Spic, Sh2b3, Skap2, Slc27a2, Sox11, Spata13, St8sia4, Tcf19, Tead2, Tenm4, Tex21, Tex46, Tex52, Tmed5,
Tmem100, Tmem165, Tmprss11d, Tnip2, Trp53i13, Ttk, Tuba1c, Tubb6, Ube2c, Upk1a, Utp18, Vsx1, Wdhd1, Wnt8a, Xist, Zfp213, Zfp605, Zfp821, Zfy2

Down-regulated or lower (381):
Hook2 Rell1 Gabrb1 Mapk10 Alg12 LOC100505067 Zbtb20 Rabl3 Dnai4 Ptpro Cuedc1 6820431F20Rik Flywch2 Hspa12b Grtp1 Xlr3b Klf2 Zfp87 Gfra1 Gzmm Caln1 Cd82 Rrm2b Cntn4 Ankrd44
Slc25a35 Myo5b Dixdc1 Prmt6 Dlc1 Fhdc1 Vwf Ofd1 Rph3a Hypk Zfp287 Tapbp 2210419D22Rik Kcnh1 Rabgef1 Polr3gl Pde6b Snhg11 Vcam1 Lpgat1 Tes3-ps Lama1 Peg3 Tgtp1 Serinc4
Angel1 Fcgr3 Plekha6 Kat6b Osbpl5 Gosr1 Abcc10 Abhd5 Plxnd1 Ell2 Arap2 Slx1b Hmbox1 Atg2b Calml4 Meig1 Sowaha Rgs5 Scn3b Vsnl1 Cd68 Rgl3 Xrcc6 Wfdc1 Dgkq
Arhgap20 Tdp1 Sbno1 Cln5 Prkcq Rbm28 Bckdhb Tek Ntpcr BC005537 Arr3 Foxq1 Nptx1 Gpr155 Igsf9 Mpeg1 Gm3579 Flt1 Otulinl Prox1 Dpp6 Esyt1 Gabrr1 AI413582 Dnaaf4
Frzb Nefm Vtn Myo1d Slc6a17 Neto1 Nudt22 Cap2 Swap70 Scn1b Kif9 Epha7 Fap Kdm8 Pcp4l1 Nav2 Emcn Pcp2 Pde2a Hip1 Pisd-ps3 Wnk4 Atrn Zwilch Spp1
Padi2 Gpx3 Aatk Mir425 Zeb2 Sst Hinfp Yme1l1 Sostdc1 Vasn Ldlrap1 Bcar3 Fam13c Kcnmb2 Smarca1 Spidr Atf7ip S1pr1 Slc29a4 Eif2s3y Cep290 Aldh1a7 Esrrg Crtac1 Cntn6
Opn1mw Pias1 Cabp4 Asic2 Gabrd Ppox Tnnc1 Srgn Zfp354c Dct Zcchc10 Bhlhe40 Tlcd4 Pla2g15 Ptprb Mmp8 Gpbp1l1 Dlg4 Ppm1m Ptpre Ddx6 Akap12 Fbn1 Dbt Methig1
Tead3 Cops6 Slc41a2 Usp20 Tacr3 Fyco1 Ccdc82 Wdpcp Gucy2e Pygm Cabp5 Hsd3b7 Hcls1 Ddx3y Sec24d Rab40b Rdh13 Haus6 Slc9a7 Thbs1 Wfs1 Acat3 Ache Hmgcs2 Acta1
Svop Ftsj3 Pcsk2 2610005L07Rik Myo7a Ablim1 Rbl2 Nr2c2ap Cspp1 Slc26a6 Ppargc1a A330033J07Rik Zfp932 Akt3 Mlxip P4ha2 Pnkp Ufsp1 Krt1 Sap18 Ift20 S100pbp Agtpbp1 Sez6l Slco5a1
Bcam Pecam1 Vwa1 Camkv Wasf3 Pon1 Abcd2 Kcnip2 Tspan12 Prmt2ip Higd1b Ramp3 Rab30 Cltrn Slc4a2 Gria1 Sumf1 Nid2 Card10 Kcnma1 Adss1 LOC100048743 Trpt1 Ifitm3 Atpaf2
Sfrp2 Ybx2 Nxph1 Klhdc4 Cabp2 Slc18a3 Rs1 AI504432 Vip Pisd Arg2 DXErtd242e Efhd1 Trpc1 Prkag2 Endog Gpc4 Lhx1 Os9 Csnk1g1 Trpc3 Entpd4 Slc24a1 Tgoln2 Abca8a
Scn2a Slc8a3 Slc44a1 Myl9 Synpo2 Slc29a2 Gemin2 Kcnn1 Mterf4 Dscaml1 Npr2 Slc7a8 Timp3 Pdgfrb Plxna3 Clvs1 Pcdhb3 Bcl11b Ddhd2 Lgals9 Pcdh20 Gckr Mob1b Enpep Usp25
Sult4a1 Jmjd8 D030029J20Rik Cldn7 Gpt Myo5a Irx4 Fam234b Pcdhb7 Rgs11 Tle2 Notch2 Tnfsf13 Cebpd Slc27a3 Kcnk2 Ccn2 Lyve1 Ankrd13c Lratd1 Aqp4 Nr1d1 Agfg2 Arhgef1 Bod1l
Ovgp1 MGC7817 Cacnb4 Cyfip2 Zbtb21 Dync1i1 Clec7a Pcdhb19 Slc66a1 Rps4l C80068 Btd Cacna1f Ccar2 Dnajc28 Cfap97 Pltp Rnf207 Nid1 Cdh20 Cluh Glrb Gabra3 Inpp1 B230354O11Rik
Uty Tubb2a-ps2 Cpeb4 Pcdhb10 Cav1 Prkg1 Invs Cdh9 Rasgrf1 Kcnd2 Myzap Wdr90 Cpxm2 Rabac1 Slc38a5 Ift122 Camk1d Proser1 Rprd2 Rassf5 Fam81a Dlg2 Gpsm3 Trim25 Cd248
Ptprm Fli1 Lrrtm2 Pcbd1 Tor1aip1 Cdkl2
